Gene list: Satb1 Tumor-Promoting Activities Cancer-Associated GSE76776 1
Species: Mus musculus
Database: Enrichr library RNAseq Automatic GEO Signatures Mouse
Study: GSE76776
Set type: genes differentially expressed between conditions of a GEO RNA-seq study

Up-regulated or higher (250):
9930111J21Rik2, A330044P14RIK, Abca9, Ablim1, AC132444.6, AC149090.1, AC182748.3, Acad9, Acadsb, Acer3, Acsl4, Add3, Adgre5, Agap1, Ahnak, Akap13, Akap9, Aldh1a1, Ankrd44, Anxa1, Anxa3, Aox1, Aox3, Ap1s3, Aplp2,
Apoe, Arhgap15, Arhgap18, Arhgef6, Asah1, Atp1b1, Atp2b4, Atrx, Bcl2a1b, Bicd1, Bmpr2, Cacna2d1, Caps2, Ccpg1, Cd163, Cd2ap, Cdon, Ces2b, Cfh, Chil3, Clec7a, Cmah, Cpa6, Cpe, Ctsk,
Cx3cr1, Cxadr, Cyp1b1, Dcn, Ddx3x, Ddx5, Deptor, Dpysl2, Dsg2, Dsp, Dst, Eef1a1, Eef1b2, Eps15, Erbin, Ermp1, F13a1, Fbxo32, Fcho2, Fgd4, Fn1, Foxp1, Frmd4b, Gas6, Gm10563,
GM10715, GM10717, GM10718, GM10719, GM10721, GM10722, GM10800, GM10801, GM11168, Gm11960, Gm13722, Gm15500, Gm17131, Gm17132, GM17555, Gm21244, GM21738, GM21750, GM21833, GM21897, GM21962, Gm37102, Gm37515, Gm42669, Gm42718,
Gm42785, Gm42927, Gm43498, Gm43540, Gm43960, Gm44578, Gm44715, Gm45038, Gm9794, Gpcpd1, Gpm6a, Gpr34, Grk4, Hddc3, Heg1, Hmcn1, Huwe1, Igf1, Igfbp4, Igfbp5, Ildr2, Itga4, Itgav, Itm2b, Kank1,
Kif3a, Klf4, Kmt2c, Lgr4, Lifr, Lnpep, Lrp6, Lyve1, Lyz2, Macf1, Man1a, Map1b, Marco, Mbnl1, Mdm4, Mef2a, Mef2c, Mib1, Mical3, Mid1, Mmachc, Mmp9, Mrc1, Mrpl48, Msi2,
mt-Atp6, mt-Nd1, mt-Nd4, mt-Nd5, Mycbp2, Myh10, Myo5a, Ncor1, Nebl, Nedd4, Nfib, Nipbl, Nlrp1b, Nlrp1c-ps, Nopchap1, Nrp1, Or51ab3, P2ry12, Pabpc1, Pdcd4, Pde2a, Pgm2l1, Pign, Pkhd1l1, Pkib,
Pla2g7, Plxna4, Podxl, Pou1f1, Ppp1cb, Ppp1r9a, Ppp2r5a, Ppp3ca, Prrc2c, Ptp4a2, Ptprd, Qki, Rasgrp3, Rnase4, Rock2, Rpl3, Rpl36a, Rps23, Rps4x, Rps7, S100a6, Selenop, Sema3c, Sema3d, Serinc3,
Serinc5, Sik2, Sirpb1c, Slc16a7, Gda, Slc38a6, Slc9a9, Slco2b1, Slk, Smarca2, Smpdl3a, Snx29, Sorbs2, Spag9, Spopl, Sptbn1, Srgap2, Ssh2, St8sia4, Star, Stard9, Sulf1, Sult1a1, Syne2, Tcf4,
Tfcp2l1, Tfrc, Timp2, Timp3, Tm4sf1, Tmcc1, Tmem72, Top2b, Tpr, Traf5, Trf, Trpm7, Tut4, Ubr5, Usp53, Vps13a, Vps13b, Vsig4, Wnk1, Wt1, Wwp1, Zbtb20, Zfp462, Zfp488, Zfp704

Down-regulated or lower (250):
B2m, Tpm4, Litaf, H2-K1, Gnai2, Actg1, Hmox1, Plin2, Tcirg1, Rgs1, Lman1, Junb, Rsad2, Brd2, Cybb, Ctsc, Clec4d, Cxcl1, Serpine1, Ctsz, Srxn1, Erp44, Ctsb, Eef1g, Ero1a,
Srgn, Rnh1, Clec4n, Pdia3, Id2, Phf11a, Tpm3, Tmed2, Tpi1, Sdcbp, Acod1, Ctss, Cmpk2, Clec4e, Ly6a, Rab5c, Ifi204, Cd74, Cd36, Tor3a, Hspa5, Mt2, Slc2a1, Fth1, Cfl1,
Ptma, Gpi1, Fabp4, P4hb, Msr1, Bst2, Gys1, Mdm2, Ppbp, Pfkp, Tlr13, Zbp1, Rnf213, Ifit1, Hnrnpf, Ifitm3, RP23-145I16.3, Bst1, Fbxl5, Rgl1, Prdx6, Psmd8, Cd274, Ubc, Pkm,
Isg15, Atf4, Ccl2, Cstb, Hspa8, Hk3, Ccl24, Ptgr1, Canx, Ccl6, Procr, H2ac20, Acvrl1, Manf, Ninj1, Slfn2, Gpr35, Tnf, Pnp, Selenbp1, Klf6, Slfn5, Pgk1, Mki67, Slamf7,
Rab1a, H2-T23, Ms4a6d, Slc15a3, Rrbp1, Hmga1, Shisa5, Ifi205, Glrx, Tap1, H3f3b, Slfn1, Hspa1b, Tmed5, Itm2c, Calm1, Ctsa, Fcgr3, Ybx1, Pgam1, Slc16a3, Cd68, Irf7, Morf4l2, Evl,
Pgm2, Cyba, Sqstm1, Npc2, Sec61a1, Jag1, C1qb, Plac8, Eif4a-ps4, Eif5a, Ifi211, Tubb5, Atp5f1b, Lgals3, Ifi213, Slc28a2, Mfsd12, Il4ra, Vim, Lgals3bp, Hsp90aa1, Calr, Oas1a, Il13ra1, Gla,
Psme2, Rpn1, Lgmn, Hsp90b1, Ldha, Ifi209, Spcs2, Plk2, Tmsb10, Eno1, Cfb, Fgl2, Pf4, Basp1, H2-D1, Ifrd1, Dnajb11, Calu, Adam8, Ccl7, Ctsd, Dnajb9, Gbp3, Ly6e, Arf6,
Ppib, Pdia4, Ftl1, Slc11a1, Ifit2, H2bc15, Resf1, Slc7a11, Hyou1, Nabp1, Prdx1, Lilrb4a, Sdc3, Aldoa, Il7r, Cndp2, Bsg, Lilrb4b, Trim30a, Slfn8, Flna, Cd53, Abcc1, Scpep1, H2-Ab1,
Hif1a, Samd9l, Capg, Creld2, Spp1, M6pr, Pdia6, Fos, Cxcl2, Mvp, Arg1, Fabp5, Ppp1r15a, Tnfaip3, Gbp2, Coxfa4l3, Txnrd1, Slfn4, Thbs1, Ccl3, Jun, Hspa1a, Gm7336, Asph, C3ar1,
Ctsl, Psmb8, Slc3a2, Tuba1b, Gpnmb, Tmed9, Ccl9, H4c4, Mt1, Esd, Stt3a, Prdx5, Gapdh, H2bc18, Il1a, Tgm2, Ifi27l2a, Phf11d, Psap, Akr1a1, Vcan, Top2a, Actb, Ednrb, Pfn1
